Set: BRD-K30288714
Species: Homo sapiens
Database: Harmonizome dataset LINCS L1000 CMAP Chemical Perturbation Consensus Signatures
Set type: small molecule perturbation
Association: gene-small molecule associations by differential expression of gene following small molecule perturbation
Measurement: gene expression by L1000 assay

Increased expression (369):
NPHS1 R3HCC1L LONRF3 SYK RPLP1 QPCTL TSPY1 RNF186 FUT3 RPL31 GPR75 KANSL3 KCNJ9 DISC1 ACTL7A PRND NOCT SLC22A8 NME1 LENEP TMEM53 RLBP1 IZUMO4 TTC39A RNASET2
TECR CDKL2 HNF1B PPP1R17 NENF GRK4 CADM3-AS1 NOX1 CHST5 WDR4 BTBD18 LINC03124 CASP5 FAM76A SLC13A4 OR1A1 TMA7 ZBTB44 ENTPD6 MON1B SEMA6D INO80D SYN1 NBR2 COX5A
FUT6 CSNK2A2 ADCYAP1R1 MYBPC3 ACVRL1 EMX1 NECTIN1 PLA2G2D COL17A1 COLQ MYCNOS GJC1 SLC22A14 H2AP LEFTY1 ELP6 CLDN11 CLCN2 RPS29 SHCBP1L COX5B TP53TG1 PACC1 REXO5 TBXAS1
TEX13B ADPRH PTPRB SMCP GAB1 PRRG2 DOK3 AKAP3 PLIN1 GTF3C5 MCF2 SNF8 EIF2S3 AURKB IGFLR1 BCAS3 JPT1 PRAMEF11 ZMAT3 FDXR ZMPSTE24 B3GNT4 GRIN2C MUC2 CNTN2
POLR2J THEMIS2 PPT1 GPR143 CCIN SIRPA SPN PRM1 RNF185 NUTF2 CRLF3 VWA7 STRN PRPF4 ALPK1 B3GNT3 CD19 SEC11A PRRG3 ARR3 TPSG1 TLL2 INCENP CD70 PMS2P5
TOM1L2 ADIPOQ TFCP2L1 MPPE1 ZFR2 ACOT8 AOC1 MCPH1 CHRM4 RPL23AP32 PRAMEF12 PHAF1 ADAM20 RPS14P3 PNPLA4 SPAM1 SLC68A1 ZNF557 S1PR1 KLHL28 SERPINB13 TCP11 EDEM2 CITED1 OR3A3
RPL13 ALOX15B SAP30BP NOS2 EDF1 POM121 PCDHGA9 DBF4B AMIGO2 FZD9 CHMP1B SOX21 ORC1 H4C1 SLC22A6 ABCA4 IBA57 OR10J1 ERI3 WNT7A LOC283683 SEMA3G SPIDR CYB5B ZP2
CCDC7 CD101 SNX29 RBPJL SYNGR4 SCAND2P PTPRO ASF1B ABCG4 PVT1 ACTL7B NXPE4 C22orf31 OR2H1 BTNL8 RPL30 MGST2 WIF1 RPL19 SLC66A1 TAOK1 MYH15 AHCY SHMT1 SHC3
RUNDC3B PKD2L1 ERN2 CSPG5 PYGB PCDHA10 FRMD4A BTG2-DT PIWIL2 SIGLEC9 DNAH3 CHAT NOS1AP RASSF1 ALLC TAF6L SCN5A TSPAN1 RPL18 CBX8 RBMXL2 ATP10B NAGPA KCNIP2 OR1F2P
GAS8-AS1 SLC5A2 TNFRSF10D PRR34 ARTN ABO NKX2-5 EMC8 CPE GRM2 PTGER4 NDRG4 PI15 IFNAR2 NEUROD2 LINC01565 NEURL1 POLR2J2 CEACAM3 NMRK2 RAB21 FN3K ALAD HTR1A FTO
POLR2D EBLN2 ENTPD5 SLC18A1 ADAP2 OR11A1 HOXB1 DEPDC5 H1-1 COL4A3 PADI3 AQP7 ZNF160 OR1F1 CTNNA3 YY1 KCNQ2 SERPINA5 STXBP5L RPL32 TRIM66 MTCL2 ZNF337 DHRS9 CNGA1
KDM4A BTNL2 LHX2 DNASE1L3 VPS26A ST7L GRIA4 CNTFR PREX2 MYO16 CCRL2 HRH2 CHRNA5 NTSR1 CLIC5 PODNL1 ACSF2 ATG3 ZBTB25 ADRA2B CASP2 SEPTIN4 SOCS7 TNP1 KLK1
SEMA4G SLC25A3 SPR MYLK3 ASIP RAB40AL PLSCR2 GPR35 PLEKHA8P1 TAPT1 TSSK2 HAUS2 SLIRP RPL7A MCCC1 METTL2B PEX2 KLHL29 ATP8B1 KCNA2 ADAM11 DCXR MED31 RPSA NPHS2
ITGB8 YIPF1 PDE4B CATSPERG FGF6 ALG5 CCDC57 FBXO24 HAUS7 PYGM LLPH ZNF208 RBBP4 NTSR2 PPP1R14D FNDC8 UBQLN3 RPS23 SLC38A12 UMOD CR2 MC4R PLLP VTI1B ACSBG2
TSPO CCNE1 TUBA1B ELP3 MAGEC2 SCN10A RPGRIP1 YWHAB TNFSF8 SLC35A3 SIL1 POM121L2 MFSD11 ZDHHC14 SLC66A3 ANGPT4 CNOT7 TMEM62 PMS2P3

Decreased expression (225):
RPS15A, RPL22, COL1A1, COL6A2, COL5A1, WNT5A, PPFIA1, COL1A2, RPS3A, COL3A1, PAFAH1B1, DRC9, IL26, LUM, TCEAL9, CLCA2, NCKAP1, TOP2A, SVIL, ADAM12, HDAC2, RPL6, LIMA1, FAM20B, RBFOX2,
TPM1, EMILIN1, CTSL, CCN4, SMC4, IGF2BP2, PDZRN3, COL16A1, DCN, SOX13, CDH11, SLC11A2, COL6A1, MAP3K6, SIRT4, IGHMBP2, SOX11, NPR2, ISLR, CEL, ADAM8, BMPR1A, NPHP4, SORBS2, SERPINH1,
ACOX2, TCF7L1, GYPE, CKAP4, ARMCX2, WWOX, CSPG4, TOMM70, BMP1, TP53I11, LRP1, ENO2, RALA, NID2, DTWD1, CTSK, NUP205, COL6A3, EHHADH, UFSP2, FN1, S100A8, TRIM58, RAB1B, CDK20,
H2AZ1, GFI1B, LARP4, KIN, OLFML3, PHKB, GREM2, TUBB1, SOCS1, VSTM4, ARHGAP35, ACKR4, EXTL2, PMP22, COL21A1, CHRD, RPS21, NUMA1, GOLGA4, GLT8D1, CISD1, SYCP2, SNAPC1, LAMA4, COL4A1,
FZD7, MMP13, MSTN, THAP12, EPRS1, MBNL1, MAGI2, ACTL6A, GSTM4, ARHGEF2, ALOX5AP, ATP13A3, ENOX2, KLC1, PKD1, TOX3, NHERF2, DRD1, LTBP1, ECI1, BCL3, LRP6, CRMP1, FKBP9, PBX1,
ZNF516, HMGN4, POLR1F, ROR1, KCNH2, TENM4, REXO2, PTK7, S100A9, SULF1, IL4R, JAG1, S100A7, JHY, KLHL20, SPRR1B, ZNF146, TPST1, ATP2B4, HEPH, MAN1C1, CYP3A4, CD248, DYNC2H1, MPHOSPH10,
PRCP, COX8A, DDHD2, ECT2, ECM2, LRRC31, UPF1, PPM1E, ARAP1, FGF7, LTA, MIER2, DPY19L2P2, BEX3, COL4A2, PCOLCE, KIAA0586, LGALS8, ZDHHC18, IL24, ODAM, SNRPF, LMO7, ATP4B, ZNF239,
DDX47, APOA2, OLFML2A, RAB23, CHST1, BRIX1, RPS27A, CBLC, AMMECR1, PEX14, HLX, TMSB15A, LOX, ARHGAP25, KANK2, COL5A2, LMNA, UNC5B, TRIB2, GNPDA1, PLOD2, IL17A, CYP7A1, PRSS12, TNS2,
THY1, H2AX, PCNX4, DLG3, TCF4, OXSR1, OGFOD2, GYPA, DSP, CDC42, SMYD3, RASAL2, DHRS1, AHCTF1, SERPINB3, MASP2, SETMAR, PENK, C11orf24, CUL7, SLC22A4, MAP4K3, UBP1, COL15A1, GPR85
